# Transmembrane Receptors Encoding Genes Enriched In Myelinating Oligodendrocytes PMID25186741

Organism: Mus musculus
Source: Enrichr library HDSigDB Mouse 2021
Set type: gene signatures collected for Huntington's disease research
Resource: https://www.hdinhd.org/

Genes (17):
Ddr1, Efnb3, Ephb1, Erbb3, Gpr17, Gpr37, Gpr62, Gprc5b, Il1rap, Itgb4, Lpar1, Omg, Plxnb3, Prkcz, S1pr5, Sema4d, Sema5a

Study: PMID:25186741
